Set: BRD-A79768653_sirolimus_SKBR3_24_h_0.04_um
Species: Homo sapiens
Database: Harmonizome dataset LINCS L1000 CMAP Signatures of Differentially Expressed Genes for Small Molecules
Set type: small molecule perturbation
Association: gene-small molecule associations by differential expression of gene following small molecule perturbation
Measurement: gene expression by L1000 assay

Increased expression (57):
- 1060P11.3
- AHNAK2 (AHNAK nucleoprotein 2)
- BASP1 (brain abundant membrane attached signal protein 1)
- BZW2 (basic leucine zipper and W2 domains 2)
- CAMK2N1 (calcium/calmodulin dependent protein kinase II inhibitor 1)
- CCNG2 (cyclin G2)
- CD55 (CD55 molecule (Cromer blood group))
- CD99 (CD99 molecule (Xg blood group))
- CITED2 (Cbp/p300 interacting transactivator with ED-rich tail 2)
- COLEC12 (collectin subfamily member 12)
- COQ8A (coenzyme Q8A)
- CREB1 (cAMP responsive element binding protein 1)
- CRIP1 (cysteine rich protein 1)
- DPP4 (dipeptidyl peptidase 4)
- FAS (Fas cell surface death receptor)
- GDF15 (growth differentiation factor 15)
- GRN (granulin precursor)
- HBB (hemoglobin subunit beta)
- HBD (hemoglobin subunit delta)
- HBP1 (HMG-box transcription factor 1)
- HEBP1 (heme binding protein 1)
- HOOK2 (hook microtubule tethering protein 2)
- HOPX (HOP homeobox)
- IER3 (immediate early response 3)
- IFITM1 (interferon induced transmembrane protein 1)
- IMPDH2 (inosine monophosphate dehydrogenase 2)
- ITGB5 (integrin subunit beta 5)
- KLHDC2 (kelch domain containing 2)
- KLHL9 (kelch like family member 9)
- LXN (latexin)
- MARCKSL1 (MARCKS like 1)
- MLLT11 (MLLT11 transcription factor 7 cofactor)
- MVP (major vault protein)
- MYCN (MYCN proto-oncogene, bHLH transcription factor)
- NDRG1 (N-myc downstream regulated 1)
- PDCD4 (programmed cell death 4)
- PLAU (plasminogen activator, urokinase)
- PYGL (glycogen phosphorylase L)
- QARS
- REEP5 (receptor accessory protein 5)
- REG3A (regenerating family member 3 alpha)
- RPL31 (ribosomal protein L31)
- RPS4Y1 (ribosomal protein S4 Y-linked 1)
- S100A11 (S100 calcium binding protein A11)
- SESN1 (sestrin 1)
- SLC16A6 (solute carrier family 16 member 6)
- SNHG32 (small nucleolar RNA host gene 32)
- SPAG4 (sperm associated antigen 4)
- SPATA20 (spermatogenesis associated 20)
- SPP1 (secreted phosphoprotein 1)
- ST3GAL6 (ST3 beta-galactoside alpha-2,3-sialyltransferase 6)
- TCFL5 (transcription factor like 5)
- TGIF1 (TGFB induced factor homeobox 1)
- TNFRSF10B (TNF receptor superfamily member 10b)
- VAV3 (vav guanine nucleotide exchange factor 3)
- VCAN (versican)
- ZNF217 (zinc finger protein 217)

Decreased expression (79):
ALDH1A1, AFP, EXOSC4, TIMP3, NTRK2, CRABP1, SLC2A3, SERPINA1, MFN2, GABRP, SFRP1, APOE, P2RX5, PTGDS, ADH1B, KRT15, UBE2S, DPYD, C3, FHL1, POSTN, HOXA5, POU2AF1, GUCY1A1, CHORDC1,
RARRES1, ALB, PRKCQ, JMJD6, IGKC, RGS4, PRKCB, IGL, HOXB2, JCHAIN, PGC, PEG10, SRSF2, CDC27, PTPRN2, HMGCS2, ETNK1, DHCR24, ORM1, GPC3, CD58, BEX1, IGLJ3, RPS6KA1, UGT2B28,
IGLV2-23, CCND2, PRNP, IGLL3P, LY6E, FZD7, CD74, GNAI1, PDGFC, PLK1, SLPI, GATA3, A2M, IL1R2, MAOA, GUSBP11, EPCAM, NPY1R, HIGD1A, DHCR7, RGS1, DDIT4, CD36, PHGDH, CYCS,
CXCL9, IGLV3-19, EPHA3, CD52
